Organism: Homo sapiens
Source: Enrichr library LINCS L1000 Chem Pert
Set type: genes differentially expressed after treatment with a drug or compound
Resource: https://clue.io/

Up-regulated or higher (176):
AAK1, ABCB6, ABL1, ABR, ACOX3, ACTN2, ADCK2, ADRA1A, AGPAT1, AGRN, AK2, AKR1C2, ALAS1, ALDH7A1, ALDOA, ALOX15, ANKRA2, APAF1, APBA1, APBB2, APEH, APOE, ARHGAP28, ARIH1, ARL4C,
ARSD, ATP6V0A2, ATXN2L, AURKA, AVP, BLNK, BLOC1S1, BNIP3, BTF3P11, C11orf71, C21orf91, C2CD2L, C5, C6orf62, CA12, CA5BP1, CACNA1D, CALCRL, CASQ2, CBLL1, CCDC144A, CCDC59, CCNA1, CCNA2, CCND1,
CCND2, CD8B, CD93, CDKL3, CDKN2A, CFH, CHRD, CHRDL1, CLEC16A, CNOT8, COL18A1, COPS7B, COPS8, COPZ2, CREBL2, CRH, CTNNA1, CYP1A2, CYP2D6, CYP2E1, CYP51A1, DCUN1D4, DDX52, DHRS12, DMTN,
DNAH3, DNMT3L, DNTTIP2, DPM2, DSN1, DST, DUSP22, EDNRA, ELK1, ESRRA, ESYT1, ETAA1, ETV2, EZH1, FBXL12, FBXO24, FGF8, FLNA, FLT1, FUT1, FZD1, FZD9, GADD45A, GALR2, GHR,
GINS3, GNAI3, GNRHR, GPER1, GRK6, GRTP1, GTF2H2B, GTF2H3, GZMK, H3-3B, HBS1L, HES1, HESX1, HLA-F, HMOX2, HNRNPH2, IFI44L, IFT122, IFT74, IGHM, IL17RC, ITGB3, ITPK1, ITSN1, KAZN,
KIF18B, KLHL20, KLHL35, LIMCH1, LOC100508797, MAP3K4, MCOLN1, MEST, MICOS10P1, MIIP, MTF2, MXI1, NEUROG3, NOLC1, NPAS1, NPY, NR0B1, NR0B2, NR2F6, NSG2, NUDCD3, PKP3, PLPBP, PLS1, PNLIPRP2,
PRCP, PRY, PSG3, PTGES, RETREG2, SDHAF3, SLC11A2, ST3GAL6, STIMATE, STK10, STX1A, SYNRG, TADA3, TAF7L, TAF9B, TCP11L1, TGFB2, THRA, TRIM2, USP22, WASHC3, XIST, XK, ZNF512B, ZNF862,
ZNF91

Down-regulated or lower (92):
AASDHPPT, ACTR2, ADAM12, ADM, ADSL, AGER, AHNAK, ALX3, ALX4, ARHGAP25, ARL3, ASGR1, ATG3, ATP2A3, ATP6V0E1, BAHCC1, BDH2, BHLHE40, BMP4, C2, CACNB1, CALY, CAMSAP1, CASK, CCDC88A,
CCL18, CCL5, CD207, CDC14A, CDK5RAP3, CEP43, CISD1, COA1, COL6A1, CRHR2, CSPG5, CTRL, CUL9, CYP2A7P1, DAXX, DDX3X, DEGS1, DHDDS, DMAC2L, DSCC1, EHMT1, EIF4A1, EPHA2, ERAP1, ERAP2,
FAM149B1, FAM153A, FAM171A1, FGA, GABRR2, GAPDH, GMNN, GNAT3, GTF2H5, H3C8, HFE, HIP1R, HLA-DMA, HMG20B, IGFBP1, IL4R, JMJD6, JPT2, LINC01565, LPGAT1, LYRM1, MAPKAPK2, METRN, MSH6, MTCL1,
NUS1P3, NUSAP1, PAFAH1B1, PCM1, PTPN1, RAB11FIP2, RECK, RFX5, RUVBL1, SH3BP5, TMCO1, TRIO, TSPAN3, TUBB6, ZNF79, ZNHIT2, ZNHIT6

Set: CPC008 A375 6H-trichostatin a-10.0
